Organism: Homo sapiens
Source: Harmonizome dataset LINCS L1000 CMAP Signatures of Differentially Expressed Genes for Small Molecules
Set type: small molecule perturbation
Association: gene-small molecule associations by differential expression of gene following small molecule perturbation
Measurement: gene expression by L1000 assay

Increased expression (65):
1060P11.3, A2M, ABCC3, ABCG2, ACADVL, AK4, AMIGO2, ANK3, ANXA4, APOA1, CA1, CA2, CCDC92, CD59, CYFIP1, DSP, EGFR, EPAS1, FGA, FGB, FGG, FN1, GCLC, GLS, GSAP,
GSN, HBD, HPGD, IGKC, IKBKE, JAG1, KRT18, KRT8, KYNU, LDOC1, LGALS3, LGALS3BP, LIMCH1, LXN, MAF, MVP, NEAT1, NPR3, OAS1, OPN3, OSMR, PERP, RAB40B, RTL8C, SERPINE2,
SFRP1, SIDT2, SLC2A3, SLC67A1, SNAP25, SYNGR3, TARP, TFAP2A, TFPI, TGM2, TM4SF1, TPM2, TRAPPC6A, VCAN, VDAC1

Decreased expression (89):
AGPAT5, ANP32E, ARHGAP29, ARL6IP1, ASPM, AURKA, AURKB, BIRC5, BRCA1, BUB1, C14orf132, CBX3, CCNA2, CCNB2, CCNF, CCP110, CDC25A, CDC6, CDCA3, CDCA8, CDK1, CDKN2A, CDKN3, CEMIP, CENPA,
CENPE, CENPN, CEP55, CKS2, CLEC2B, DBF4, DEK, DEPDC1, DLGAP5, DSCC1, FANCI, FBXO5, FOXM1, GINS2, GREB1, GTSE1, H2AZ2, HJURP, HMGB2, HMGB3, KIF11, KIF14, KIF18B, KIF20A, KIF23,
KLHL7, LMNB1, LMNB2, LSM5, LY96, MAD2L1, MELK, MKI67, MMP3, MYBL2, NCAPG, NDC80, NEK2, NSD2, NUSAP1, OIP5, PBK, PLK4, PRC1, PTMA, RAD51AP1, RFC3, RPA3, RUBCNL, SHCBP1,
SMC4, SNRPG, SPAG5, SPC25, STMN1, TACC3, TMPO, TMSB15A, TPX2, TXN, UBE2C, UBE2S, USP1, YKT6

Set: BRD-K51313569_palbociclib_A549_24_h_1.11_um
